# Methotrexate-0.3 mg/kg in Corn Oil-Rat-Bone marrow-3d

Organism: Rattus norvegicus
Source: Enrichr library DrugMatrix
Set type: genes differentially expressed in rat or human cells and tissues after a compound
Resource: https://ntp.niehs.nih.gov/drugmatrix/

Up-regulated or higher (302):
Cd53, Sypl1, Dstn, Mier1, Msl1, Gpnmb, Smap2, Macir, Hnrnpk, Gabarap, Mthfd2, B3GNT1, Ccz1, Ldhal1, Ccl6, Lbr, Snw1, Shisa5, Lypla2, Chmp5, Arf4, Slc40a1, C1qc, Atic, Rpl35a,
Gbe1, Cpne3, Tyrobp, RT1-DMb, Tardbp, Wdr1, Bri3, Ptpn6, Ethe1, Gda, Skap2, Tagln2, Rassf5, Cd1d1, Dnajc9, Cd48, Ceacam1, Cotl1, Btf3, Psenen, Ndufb11, Ccna2, Ranbp9, Cdc42ep3, Pacsin2,
Sdcbp, Serbp1, Ybx3, Sparc, Fcnb, Ermp1, Tmed7, Uqcrh, Rps20, Lilrb4, Lrrfip1, HIAT1, Vsir, Churc1, Lrg1, Mmp9, Ibsp, Hemgn, Myadm, RT1-Da, Mrfap1, Coxfa4l3, Llph-ps1, Rpl6, Ikzf5,
Csde1, Rnf10, Acta2, Srsf11, Clec4a3, Lamtor2, Irf7, Sec11a, Clta, Ptpn18, Xpo1, Ap1s2, Xdh, Tsen34, Mki67, Tacr1, Pglyrp1, Irf9, Mgst1, Immt, Dnajc8, Commd8, Cdc50a, Ivns1abp, Ywhah,
Rad23b, Ubl3, Sod2, Eif3h, Hspa5, Ppp2cb, Pcbp1, Cstb, C1qbp, Stard7, Fam117a, Hspa8, Tfrc, Zfp36, Tcp1, Emb, Aldh3a2, Rps5, Ctss, Rab27a, Fbxo9, Tcp11l2, Atp5f1a, Amfr, Canx,
Rhog, Acyp1, Acaa2, Bpgm, Chordc1, C2, Glul, Sdf4, Rpsa, C17h6orf62-ps1, Dusp7, Tmcc2, Chst12, Ehd1, Vdac2, Racgap1, Manf, Anxa1, Atp5f1c, Fbxl5, Rnf114, Vdac3, Cd63, Pgam1, Hopx,
Fam174a, Cyrib, Lgals3, Thada, Fech, Sqor, Lamp2, Arhgdib, Lcp1, Septin9, Dars1, Cndp1, Prps1, Psat1, Rhoa, Tceal8, Dgat2, Dennd5a, Hbs1l, Tnfsf13, Rbm3, Dynll1, Snrnp40, Cnn2, Hnrnpf,
Mrps7, Lgals3bp, Lyz2, Selenof, Creld2, Ankrd13c, C1qb, Cdca4, Samd9, Spp1, Rgs2, Cib1, Prpf39, Prex1, Zfc3h1, Atp6v1a, C1qa, Cltc, Ifrd1, Cd74, Maf, Inpp5b, Atp6ap2, Psma6, G6pd,
Cr1l, Dync1i2, Alox5, Nme2, Pdlim5, Bnip3l, Rab6a, Plbd1, LOC120102456, Atp6v1f, Tmed10, Txn1, Lyl1, Atp5pb, Snx3, Hp, Xtbd1, Nlgn2, Pfdn5, Cept1, Bzw1, Klf6, Ppm1a, Col10a1, Tacc3,
Rnasek, Rnps1, Kdelr2, Hacd2, Pon2, Rbm39, Son, Ugp2, Nipsnap3a, Ctsf, Ddx27, Atp6v0b, Atp2b1, Ca2, Cdc42, Hadh, Stat3, Gusb, Septin1, Psmc1, Gpbp1, Btbd1, Ssr2, Prr13, Ube2f,
Flna, Itgb2, Mtmr2, Evi2a, Morc3, Rps8, Apoa1, Rab5if, G3bp2, Ccr2, Gpsm3, Memo1, Mgp, Marchf6, Ltap1, Stt3b, S100a9, Lcn2, Clp1, LOC120101643, Vim, Plod2, Vmp1, Ccni, Esd,
Oas1k, Farsb, Pnrc2, Mkrn1, Ddx6, Uqcrc2, Cert1, Pgk1, Ldha, LOC100910973, Gpx3, Alox5ap, Cebpd, Ptprc, Ndufa5, Ggh, Ran, LOC498277, Prpf38b, Rnf130, Lsm5, Popdc2, Cd44, Cpeb4, Dnaja2,
Hsbp1, Sh3bgrl3

Down-regulated or lower (298):
Cops9 Stk38 Tubb5 Tpcn1 Actl6a Copb2 Rack1 Sars1 Slc16a1 Phospho1 Syvn1 Tpm4 Use1 Sptbn1 Rps15 Dlgap5 Eif2s1 Adora3 Mgat1 Samm50 Mrps5 Npy Prdx2 Cnot9 Kcnn4
Arf5 Tmem223 Khk Rai14 RGD1561181 Sh2b1 Prpsap2 Cdc45 Cdk1 Swi5 Pgap6 Cdca8 Brpf1 Spon2 Cdip1 Csrp1 Kntc1 Ubqln4 Tmem14c Glod5 Plxnd1 Nedd8 Pole Cavin2 Kif15
Pi4ka Cd320 Uso1 Ndufb8 Shmt2 Rpl12 Rbm8a Trim28 Anapc2 Cops4 Eef2 Dot1l Padi3 H1f0 Capn15 Lig4 Ghdc Rps19 Pts Tmem256 Papss1 Psmb3 Ncaph2 Polr2c Mpst
Xpo7 Alad Sephs1 Rps3a Fgl2 Abi1 Ptpa Dnase1l3 Dus1l Stmn1 Mrpl28 Hrg Mxd3 Psmd13 Creg1 Ncoa3 Katnbl1 Gsta2 Chst10 Cd37 Abcf1 Myh9 Ctbp1 Cyb561a3 Kel
Deaf1 Dek Chd3 LOC682398 Anp32e Rps10 Brox Rmnd5a Bloc1s2 Tbca Ucp2 Lig1 Hmgn3 Numa1 Prc1 Ptp4a3 Itpa Top1 Zranb3 Setd1a Smco4 Ctnnbl1 Maf1 Dhrs1 Pecr
Pgls Supt16h Atp5mc2 Asxl1 Eif5 Hmgb2 Dennd4b Hmga2 Fam120a Arpc1a Npm1 Sit1 Akr1a1 Serpina3m Mbd3 Cnpy3 Fbxw5 Arhgap45 Trak2 Timm13 Slc7a7 Nid2 Vps51 Adprs Pom121
Abtb1 Limd2 Smad5 Hipk1 Fgf9 Nop53 Abcb10 Igfbp5 Rrp7a Srrm2 Furin Prf1 Faap24 Pld2 Dnmt1 Ypel4 Mmp14 F5 Orm1 Clk4 Rfc3 Prph Kcna2 Ptprj Bola3
Pkib LOC366772 Dazap1 Polr2g H2ax Fam111a Ebf1 Eif4a1 Nptxr Cox5a Fermt3 Srd5a3 Ubl4a Inhbe Puf60 Psmc2 Rec114 Cmtm7 Psmb7 Gtpbp2 Prg2 Tmpo Alox15 Rhoc Isca1
Fbxo7 Lmo4 Tuba1b Cenpt Trir Dut Spc24 Rexo2 Fancd2 Sae1 Fam76a Dpp4 Macroh2a1 Atp5mc1 Septin5 Nsa2 Alas2 Pcna Pip4k2a Arap1 Banf1 Pdlim1 Lrba Pklr Kmt2b
Tprg1l Blk Rps11 Dusp2 Hprt1 Vps25 Dohh Gss Pabir1 Ppp1cc Nedd4l Fem1b Rpl39 Rbm10 Rps17 Cox7b Hal Serf2 Atp5mc3 Rps6 Hdac1 Rpl10a Nup210 Atad2 Jtb
Abcb6 Minpp1 Psmc4 Git2 Txnip Ypel3 Ap2m1 Cxcl12 Mpp1 Psme4 Cnp Rpl32 Arl5c Tpt1 Hnrnpa1 Ddx1 Rb1 Tubb4b Msl2 Zdhhc16 Pfkl Serpini2 Rpl10 Odc1 Kifc1
Tbce Fnbp4 Glcci1 Ints14 Srsf5 Slc6a18 Dapk1 Ifrd2 Rgr Dmac1 Psmd3 Urod Stmp1 Tln1 Ppp4r3a Fcna Map2k5 Rasa3 Arl4a Slpi Fhl1 Cxxc5 Exoc3l4
